Prestwick-692-2820
Homo sapiens, Harmonizome dataset CMAP Signatures of Differentially Expressed Genes for Small Molecules

Set type: small molecule perturbation
Association: gene-small molecule associations by differential expression of gene following small molecule perturbation
Measurement: gene expression by microarray

Increased expression (100):
HDLBP, AKAP8L, EGFL7, TLE4, CASP1, OGFR, DLK2, ELAPOR1, ING2, RUFY3, UTS2, MINK1, SPTBN5, CHRNA3, POPDC3, HFE, STRA6, ZSWIM1, LONRF3, NR4A1, POU3F4, HSF2BP, EPB41L5, GYPB, NOS1AP,
CA4, RAPGEF5, PRSS12, SNHG14, APBA1, CACNA2D2, ETV5, CMKLR2, ACBD4, CEACAM4, DSPP, GTF2F1, ZNF589, CAVIN1, LAMA4, KIAA0319L, IL1B, ABCB8, KANK3, ICA1, RAB3IL1, NR4A2, RGCC, PDE8B, CABIN1,
DYNC1LI2, LRCH4, PTGER3, NAB2, ZNF197, CACTIN, RPL35A, PAX2, PAM, PIK3IP1, MTCL2, CAPZB, SLC1A4, GRIN1, SLC7A1, TSPAN9, NPY6RP, CTSF, FAM76A, RCHY1, B3GALT4, CYP26B1, IL11, BAHCC1, CPED1,
NR2C1, HOXC4, TIGD6, TUBA3C, APOL6, IL12RB1, ITGA10, ACTC1, ABCA2, AP4E1, ALS2CL, DICER1, SLC13A3, PLA2G4C, ONECUT2, CNOT8, USP36, PRKAG2, ZNF76, FGF2, RASSF2, EFR3B, AMACR, CD2, CYP2B7P

Decreased expression (100):
ZDHHC11, ZNF862, SPON2, PCDHA9, MRPL41, TCHH, DEF6, PEX26, SLC67A1, SLC22A4, SLC25A23, MICAL1, OSGIN1, XYLT2, MRPS18C, FBXW4P1, CORT, ZNF639, ABLIM3, PRPH, LMO2, TBL1Y, MICOS10P1, EEF2KMT, HDAC11,
CDH10, PIGQ, LYRM9, H3C6, TLN1, IFT140, VEZT, RNF126P1, TGFBR1, HYAL1, GCNT1, SYCP2, RFTN1, NOCT, NFKBIL1, MX1, VIPR1, APOBEC2, MYL12A, ULBP2, CDR2L, GDPD5, CAMTA2, DNALI1, TRAF6,
TAB1, INHBE, C1QB, ENTREP1, ZNF136, SLC5A5, RFXAP, GLS2, KDM8, CCP110, ATP6V0A4, H3C2, SEMA4D, RHOBTB2, SPINK4, SLPI, VCPIP1, RSPH14, MYO1E, MCOLN1, TFAP4, ZDHHC14, GK3, MAP9, TSPYL2,
NBEAL2, FAM169A, ARHGDIG, DZANK1, NT5E, NME5, QPCTL, THRB, USP20, CSF1R, PCDHB13, COPZ2, SLC36A1, RASAL1, TOR4A, CD302, CAMK1, SND1-IT1, TNFSF9, OR12D2, ASAP1-IT1, ACAD10, RGS19, TRDMT1, NFKBIB
